Gene set: BRD-K56343971_vemurafenib_MDAMB231_3_h_0.04_um
Species: Homo sapiens
Database: Harmonizome dataset LINCS L1000 CMAP Signatures of Differentially Expressed Genes for Small Molecules
Set type: small molecule perturbation
Association: gene-small molecule associations by differential expression of gene following small molecule perturbation
Measurement: gene expression by L1000 assay

Increased expression (44):
1060P11.3, AGT, AKAP7, ALOX5AP, ANKRD6, ARMCX2, CCND2, CD44, CFI, CLU, CNOT4, CRIP1, CXCL5, CYBA, DAPK1, FBXO11, FGFR3, FOXJ3, GALC, GSTM3, H2BC5, HTATIP2, IGF1, KLK10, KLK11,
LCN2, LOC100505650, LTF, LY75, MALL, MAP7, PCSK1, PDZK1, PELI2, PGGHG, PTGDS, PYCARD, SEL1L3, SORBS2, SPON1, TMEM176B, TSPAN12, WASL, WFDC2

Decreased expression (42):
ASAP2 ADAM28 SPRY2 PSCA FADS2 CXCL9 E2F2 EMP1 IKZF1 SERPINB5 KDELR3 GNAI1 TFAP2A PHLDA1 SEMA3C GNA15 H1-0 S100P PEG10 MT1HL1 AREG JAG1 PTGER4 EFEMP1 IGHM
CD9 ARNT2 EREG ALCAM ODC1 SSBP2 CYP1B1 FADS3 ANPEP ACSL1 POSTN MT1X SGCE KRT16 CBR3 IRS2 HACD2
